MGS880 Murine age40wk heart abdominal aortic constriction 6mo v WT GSE25765
Mus musculus, Enrichr library SysMyo Muscle Gene Sets

Study: GSE25765
Set type: genes differentially expressed in disease samples or models against controls
Resource: http://sys-myo.rhcloud.com/

Down-regulated or lower (20):
- Alas2 (aminolevulinic acid synthase 2, erythroid)
- Cebpb (CCAAT/enhancer binding protein beta)
- Chac1 (ChaC, cation transport regulator 1)
- Ddit4 (DNA-damage-inducible transcript 4)
- Depp1 (DEPP1 autophagy regulator)
- Egr1 (early growth response 1)
- Epn3 (epsin 3)
- Gm8186 (predicted gene 8186)
- Impdh2-ps (inosine monophosphate dehydrogenase 2, pseudogene)
- Ipo13 (importin 13)
- Mcf2l (mcf.2 transforming sequence-like)
- Med18 (mediator complex subunit 18)
- Ndrg4 (N-myc downstream regulated gene 4)
- Per1 (period circadian clock 1)
- Phlda1 (pleckstrin homology like domain, family A, member 1)
- Rps4l (ribosomal protein S4-like)
- S100a8 (S100 calcium binding protein A8 (calgranulin A))
- Sars2 (seryl-aminoacyl-tRNA synthetase 2)
- Sorcs2 (sortilin-related VPS10 domain containing receptor 2)
- Tmem82 (transmembrane protein 82)
